CPC015 NPC 24H-phosphodiesterase v inhibitor ii-10.0
Homo sapiens, Enrichr library LINCS L1000 Chem Pert

Set type: genes differentially expressed after treatment with a drug or compound
Resource: https://clue.io/

Up-regulated or higher (18):
- CA14 (carbonic anhydrase 14)
- ZNF91 (zinc finger protein 91)
- CTRB2 (chymotrypsinogen B2)
- SMC1A (structural maintenance of chromosomes 1A)
- COPZ2 (coat protein complex I subunit zeta 2)
- ARL2BP (ARF like GTPase 2 binding protein)
- SH3BP5 (SH3 domain binding protein 5)
- C6orf62 (chromosome 6 open reading frame 62)
- APEH (acylaminoacyl-peptide hydrolase)
- FAS (Fas cell surface death receptor)
- ATXN2L (ataxin 2 like)
- ABHD2 (abhydrolase domain containing 2, acylglycerol lipase)
- HCG4B (HLA complex group 4B)
- CYP1A2 (cytochrome P450 family 1 subfamily A member 2)
- RASGRF1 (Ras protein specific guanine nucleotide releasing factor 1)
- DMAC2 (distal membrane arm assembly component 2)
- BPIFA1 (BPI fold containing family A member 1)
- AHNAK (AHNAK nucleoprotein)

Down-regulated or lower (29):
- LARP1 (La ribonucleoprotein 1, translational regulator)
- NUP93 (nucleoporin 93)
- ARHGAP33 (Rho GTPase activating protein 33)
- ACAP1 (ArfGAP with coiled-coil, ankyrin repeat and PH domains 1)
- BBIP1 (BBSome interacting protein 1)
- CEACAM5 (CEA cell adhesion molecule 5)
- AGER (advanced glycosylation end-product specific receptor)
- NAXD (NAD(P)HX dehydratase)
- CYTH2 (cytohesin 2)
- TM4SF1 (transmembrane 4 L six family member 1)
- CREBZF (CREB/ATF bZIP transcription factor)
- AKR1C1 (aldo-keto reductase family 1 member C1)
- IGF1R (insulin like growth factor 1 receptor)
- KCNA6 (potassium voltage-gated channel subfamily A member 6)
- EIF1AX (eukaryotic translation initiation factor 1A X-linked)
- CCL22 (C-C motif chemokine ligand 22)
- DLGAP1 (DLG associated protein 1)
- DOCK9 (dedicator of cytokinesis 9)
- ASPH (aspartate beta-hydroxylase)
- DDX19A (DEAD-box helicase 19A)
- LSR (lipolysis stimulated lipoprotein receptor)
- BET1 (Bet1 golgi vesicular membrane trafficking protein)
- FGFR2 (fibroblast growth factor receptor 2)
- DCUN1D4 (defective in cullin neddylation 1 domain containing 4)
- GPER1 (G protein-coupled estrogen receptor 1)
- ITGA2 (integrin subunit alpha 2)
- DUSP3 (dual specificity phosphatase 3)
- HFE (homeostatic iron regulator)
- CALML5 (calmodulin like 5)
